Gene list: PSMD8
Organism: Homo sapiens
Source: Harmonizome dataset CM4AI KOLF21J CRISPRi Gene Perturbation Atlas
Set type: gene perturbation
Association: gene-gene perturbation associations by differential expression of gene A following perturbation of gene B
Measurement: gene expression by RNA-seq
proteasome (prosome, macropain) 26S subunit, non-ATPase, 8. The 26S proteasome is a multicatalytic proteinase complex with a highly ordered structure composed of 2 complexes, a 20S core and a 19S regulator. The 20S core is composed of 4 rings of 28 non-identical subunits; 2 rings are composed of 7 alpha subunits and 2 rings are composed of 7 beta subunits. The 19S regulator is composed of a base, which contains 6 ATPase subunits and 2 non-ATPase subunits, and a lid, which contains up to 10 non-ATPase subunits. Proteasomes are distributed throughout eukaryotic cells at a high concentration and cleave peptides in an ATP/ubiquitin-dependent process in a non-lysosomal pathway. An essential function of a modified proteasome, the immunoproteasome, is the processing of class I MHC peptides. This gene encodes a non-ATPase subunit of the 19S regulator. A pseudogene has been identified on chromosome 1. [provided by RefSeq, Jul 2008] (NCBI Entrez Gene Database, 5714)

Increased expression (353):
GUCY1A1 DLX6 LIX1 PAX7 PAX3 ARHGAP15 FGF17 POM121L2 SIX3 RAX FBN2 SMIM47 CLEC7A VAX1 PAX2 PAX6 FFAR4 FEZF2 FGF3 RAMP3 DIO3 TBX3 COL15A1 KCNMB1 MUC15
SCN10A MEOX1 HOPX MSX2 ZNF98 ZIC4 PAGE4 OR56A4 CYP2A13 PITX2 ADAT3 DKK2 IL33 MAPK8IP2 ALPK2 TRPM1 SLITRK6 PAX8 SOX14 C6orf58 NDST4 PNPLA1 ZAR1L DKK1 EPHA7
SAMD11 H4C12 NMBR SERPINB8 ASCL5 LHX9 ITGB7 ZNF503 FZD5 DLX5 CEP41 PLCZ1 C2orf80 OR13C3 VGLL2 OTUD6A YIPF7 HCRTR2 OTOS SPDYE9 ADAD2 SEPTIN14 DIPK1C BATF PPP1R2B
LRG1 OR1L8 SLC28A2 CIMAP1B FGF7 SP9 HMX3 NHERF4 PRR29 GAD2 FAM9B TEKTL1 LOC124906010 S100A7 TMPRSS3 SPDYE11 LGI1 DEFB131B SHH GNG13 CPHXL2 H3C14 H4C14 CIROZ RHCG
CACNG4 SPATA31G1 NXPE1 CLDN5 CLDN2 CFAP99 IL36G SPDYE6 ASIC3 OR8D4 TAS1R2 CXCL16 LSP1 TMEM38B IL1RN SLAMF6 RNF113B PGC SAT1 TAS1R1 NTRK2 LOX ZNF705B PRSS41 CELA3B
ZNF662 SRGN FOXA2 TPBG CD79A KRT23 SPRR2A PDF DACH1 GPR37L1 HMGCLL1 ELF5 MYBPHL TREM2 SCGN TXNDC8 CAMP DUSP8 FGF9 TRPM8 ERICH4 TESPA1 KLHL1 PIH1D2 KCNS1
AQP7 CLRN1 GLT1D1 EBF2 TFAP2D VAX2 GLT6D1 PPEF2 SLITRK1 PLGLB2 MC5R FZD1 DNAJC22 ROR2 PCDHGA3 FOXE1 VWA3B CTRB1 AKR7A3 PSG1 LGALS12 LMX1B LMX1A TTC29 VMO1
IP6K3 DMRT3 RBM20 CLEC18C KCNN4 TEKT2 HRCT1 ART1 CHIT1 ITGB6 EPHA4 FOXS1 FCAR VCAM1 GPRC5D NEUROD1 DHRS9 SNAI2 BPIFC SDSL FOXG1 PPP1R3A NR2F2 TPRX1 OR6B1
TMPRSS12 RNASEL CRABP2 GTF2A1L MAGEA4 GOLGA8H NTS IGFBP5 DLK1 PCDH7 RALYL PTPDC1 GPC3 RNF228 CAPN6 DLX3 HMGA2 SHTN1 SOX5 PCDH9 PRTG GEMIN2 SMOC1 GLI3 ATP13A4
TUBGCP4 ATP2B1 NEDD9 XNDC1N GREB1L SFR1 TFPI IKZF2 TMEM60 SP8 PSMD11 MAP1LC3B FADD HS6ST3 TRIM38 NTAQ1 SDHAF3 TMEM135 MAPK10 LRRC4C LRRC8B HDHD2 HMGN3 MACROH2A2 CDH6
MEIKIN TM4SF20 FLRT2 CATIP LTBP1 DKK4 OSGEP ZFHX3 MECOM ZFX FAM149A VPS26A LAMA1 ZNF487 IL17RD CEMIP2 PRDM15 CNNM1 EXOC7 IQCB1 GRK5 SEC23B PAMR1 GOSR2 MED16
HMGN5 PARD6G EDRF1 MAFB ARHGAP5 LMAN1 ST8SIA6 PRICKLE1 NUTM2G ADAM7 TSTD2 SMIM17 IQCN GGACT KAT6B TBX10 FST MYZAP MAP3K2 TRIM52 NAV3 PALLD SUSD4 MEIS1 MEIS2
MTX3 SCUBE1 ZNF521 UBE3D FTL EPC1 NEBL CXXC4 GLIS3 TSC1 RDX PRDM1 KHDRBS3 FGF8 TCF12 TOM1L2 PCSK5 MBD6 FGF13 CENPC RCN1 DLG5 FABP7 PNMA6A ATPSCKMT
ASB6 EMILIN3 TMEM169 TTLL9 SLC3A1 COL9A2 ARL6IP1 MEST SOX11 TMEM134 BAHD1 ZNF140 TUBB4A RBM42 TNC BRD2 PTPRM DPP10 FPGT MMUT PYCR2 PTMS SLITRK3 GPM6A PIP4K2C
SGPP2 ZFHX4 MAP1LC3B2

Decreased expression (199):
H2BC21, GIPR, SPHK1, HFE, PTPRG, WNT4, ADPRH, BNC2, TMEM45B, HNF1B, SF3B3, FER1L6, SPEF1, CSNK2A3, AIPL1, EXOC3L1, NTRK1, LKAAEAR1, APOA1, CLCNKB, OPLAH, PTP4A1, PSMD8, FADS6, KCTD4,
POU3F4, AZU1, CBX8, PRDM16, GCDH, TMOD4, BTLA, HSD3B7, JARID2, PEAR1, CCDC177, ITGA6, SERF1A, ABCG5, HRH4, UPK3B, F7, NDUFAF6, BUB1B-PAK6, MASP2, MMRN2, UQCR11, CPM, CADM2, SLC36A1,
NME1, BTF3L4, LARP1, ZNF367, CKMT1A, BDH1, ZCCHC24, ZNF420, GOLGA8B, PPP4R4, TMEM200B, TRMT5, DDT, TRAF5, PHC1, PLCB3, SPPL3, PTPRZ1, TMEM154, JPH2, CASP8AP2, SULT4A1, C3orf49, ADAR, TTC5,
PRKCA, ANKRD37, CD151, LGALS14, GHRHR, MPHOSPH6, HDAC11, GABRG1, ETV7, FMO3, KCNJ8, GOLT1A, SMARCC1, DCLK1, EIF3G, ARMCX5, HCN1, AGA-DT, TENT5C, TMEM176B, SPINT2, DVL3, MFGE8, MMAB, IFITM1,
NDUFAF4, DHX15, MCM7, RPL36A, SF3B2, GFPT2, STX5, CLYBL, CXADR, WDR55, GABRB3, UQCC5, RILPL2, NT5DC1, BUD31, HNRNPD, DAZAP1, ATP11C, MICALL1, UBE2E2, DPEP1, NTNG2, PMAIP1, FBXO4, RPS27,
SLC29A3, VWA8, PRP4K, DDX21, GYG1, USP48, RAB29, PPM1E, NASP, PDCD2, GPR143, RNF181, CRABP1, ESPN, TASOR2, FBXL13, RPL24, DPYD, PFKM, TRMT1L, MOSPD2, DPPA4, HSPD1, ETS2, UQCRQ,
VWDE, NRAS, SACK1E, SCN2A, ARHGAP17, PCDH1, ECI1, HMGB1, SLC25A33, GPRC5B, SETD3, FOXN3, LIN28A, ZCCHC3, PLCG2, GATAD2B, URI1, FAM135A, SLC25A27, GDI2, EHD4, RPL37A, ZNF90, SERBP1, MTCH2,
SLC25A12, SEC14L4, HSPB1, RRP9, FAM32A, CENPVL3, MTMR8, EIF1B, PAPPA2, SIPA1, CHRM5, TINAGL1, EFNA4, KIAA0040, SH3GL3, LRRC14, TRAK1, KLKB1, PTPRB, INTS10, UNC5B, EME1, KIF1B, MRPS25
